Abemaciclib_NCI-H1792
Homo sapiens, Harmonizome dataset Tahoe Therapeutics Tahoe 100M Perturbation Atlas

Abemaciclib perturbation in NCI-H1792 cell line (Tahoe Therapeutics)

Set type: drug perturbation
Association: gene-drug perturbation associations by differential expression of gene following drug perturbation
Measurement: gene expression by RNA-seq

Increased expression (100):
ITPR1, KCNMA1, P4HB, HSP90B1, GOLGA4, RAB1A, ABTB2, HSPA5, APBB2, EXT1, RABGEF1, SEPTIN9, GRB10, MTSS1, GNB1, SLC4A7, DLG1, AADAC, ADAMTS14, HIPK2, TTC3, FNIP1, INTS6, LHFPL2, RASAL2,
SEC31A, AGAP1, NAV2, GFPT1, COPA, HIVEP2, HS2ST1, DTNA, RCOR1, MACF1, FBN1, UBA6, ZSWIM6, SDK1, NHS, ABL2, PRKCA, MEF2A, ASCC3, GDI2, NAV1, SUPT3H, UBE2E2, CALU, SEC24D,
ARHGAP5, WLS, RAP1B, LRMDA, DIP2C, PITPNC1, PMM2, SYT1, PDLIM5, RAI14, NUFIP2, ZFAND3, MYO10, HNRNPC, MAGI2, IFI44L, ATF7, PDIA4, NFAT5, GREB1L, MAP4K4, FHL2, MSRB3, FBXO11, CCDC88A,
PGM3, MARK3, PALM2AKAP2, CDH13, BLZF1, TMED3, EPB41, RFFL, HM13, FNIP2, JARID2, ZNF804A, TENT5A, SLC5A3, FAM219A, SRP54, HIVEP3, ARFGAP3, PLOD2, AUTS2, CDK14, DCBLD2, GPHN, RAB10, HUWE1

Decreased expression (100):
- NAMPT (nicotinamide phosphoribosyltransferase)
- FNDC3B (fibronectin type III domain containing 3B)
- PDE4D (phosphodiesterase 4D)
- CD55 (CD55 molecule (Cromer blood group))
- HIF1A (hypoxia inducible factor 1 subunit alpha)
- CD44 (CD44 molecule (IN blood group))
- VIM (vimentin)
- SMAD3 (SMAD family member 3)
- GPRC5A (G protein-coupled receptor class C group 5 member A)
- FTL (ferritin light chain)
- NCOA7 (nuclear receptor coactivator 7)
- RICTOR (RPTOR independent companion of MTOR complex 2)
- OSMR (oncostatin M receptor)
- ELL2 (elongation factor for RNA polymerase II 2)
- SOD2 (superoxide dismutase 2)
- RB1CC1 (RB1 inducible coiled-coil 1)
- RBM39 (RNA binding motif protein 39)
- GAPDH (glyceraldehyde-3-phosphate dehydrogenase)
- TFPI (tissue factor pathway inhibitor)
- ETV6 (ETS variant transcription factor 6)
- CDCP1 (CUB domain containing protein 1)
- CSGALNACT1 (chondroitin sulfate N-acetylgalactosaminyltransferase 1)
- NPC1 (NPC intracellular cholesterol transporter 1)
- ZBTB20 (zinc finger and BTB domain containing 20)
- TMSB10 (thymosin beta 10)
- SERPINE1 (serpin family E member 1)
- ITGB1 (integrin subunit beta 1)
- CXCL8 (C-X-C motif chemokine ligand 8)
- ZMYND8 (zinc finger MYND-type containing 8)
- OGA (O-GlcNAcase)
- KYNU (kynureninase)
- AKAP9 (A-kinase anchoring protein 9)
- RAD51B (RAD51 paralog B)
- FTH1 (ferritin heavy chain 1)
- RAB27B (RAB27B, member RAS oncogene family)
- AKAP12 (A-kinase anchoring protein 12)
- ZNF292 (zinc finger protein 292)
- EFNA5 (ephrin A5)
- IMMP2L (inner mitochondrial membrane peptidase subunit 2)
- CDH2 (cadherin 2)
- PTGS2 (prostaglandin-endoperoxide synthase 2)
- TXNRD1 (thioredoxin reductase 1)
- LOX (lysyl oxidase)
- RPS19 (ribosomal protein S19)
- NDRG1 (N-myc downstream regulated 1)
- PID1 (phosphotyrosine interaction domain containing 1)
- PRKCSH (PRKCSH beta subunit of glucosidase II)
- PTPRR (protein tyrosine phosphatase receptor type R)
- RBMS3 (RNA binding motif single stranded interacting protein 3)
- EDIL3 (EGF like and discoidin domains 3)
- KDM2A (lysine demethylase 2A)
- SLC38A1 (solute carrier family 38 member 1)
- ATXN1 (ataxin 1)
- RPS29 (ribosomal protein S29)
- TBC1D5 (TBC1 domain family member 5)
- HSPD1 (heat shock protein family D (Hsp60) member 1)
- DPYSL3 (dihydropyrimidinase like 3)
- ACTG1 (actin gamma 1)
- RPS12 (ribosomal protein S12)
- RPL35A (ribosomal protein L35a)
- RNF24 (ring finger protein 24)
- YBX3 (Y-box binding protein 3)
- RPLP1 (ribosomal protein lateral stalk subunit P1)
- BASP1 (brain abundant membrane attached signal protein 1)
- BCAS3 (BCAS3 microtubule associated cell migration factor)
- RPS17 (ribosomal protein S17)
- AKAP13 (A-kinase anchoring protein 13)
- RERE (arginine-glutamic acid dipeptide repeats)
- COXFA4L3 (cytochrome c oxidase associated subunit FA4L3)
- RPLP2 (ribosomal protein lateral stalk subunit P2)
- TBC1D15 (TBC1 domain family member 15)
- MAP3K2 (mitogen-activated protein kinase kinase kinase 2)
- UGCG (UDP-glucose ceramide glucosyltransferase)
- COL12A1 (collagen type XII alpha 1 chain)
- CNOT2 (CCR4-NOT transcription complex subunit 2)
- KLF7 (KLF transcription factor 7)
- STAT1 (signal transducer and activator of transcription 1)
- FBXO32 (F-box protein 32)
- RPL23 (ribosomal protein L23)
- TNRC6B (trinucleotide repeat containing adaptor 6B)
- ADD3 (adducin 3)
- SKAP2 (src kinase associated phosphoprotein 2)
- SQSTM1 (sequestosome 1)
- PCBP2 (poly(rC) binding protein 2)
- GLCCI1 (glucocorticoid induced 1)
- RPS3 (ribosomal protein S3)
- FOXO3 (forkhead box O3)
- RPL12 (ribosomal protein L12)
- RPS13 (ribosomal protein S13)
- MIS18BP1 (MIS18 binding protein 1)
- EGR1 (early growth response 1)
- RPL37A (ribosomal protein L37a)
- XRN1 (5'-3' exoribonuclease 1)
- SCD (stearoyl-CoA desaturase)
- AHR (aryl hydrocarbon receptor)
- GCC2 (GRIP and coiled-coil domain containing 2)
- RACK1 (receptor for activated C kinase 1)
- PABPC1 (poly(A) binding protein cytoplasmic 1)
- NFKBIZ (NFKB inhibitor zeta)
- RPS21 (ribosomal protein S21)
